Organism: Homo sapiens
Source: Harmonizome dataset Tahoe Therapeutics Tahoe 100M Perturbation Atlas
Set type: drug perturbation
Association: gene-drug perturbation associations by differential expression of gene following drug perturbation
Measurement: gene expression by RNA-seq

Increased expression (100):
- LAMB3 (laminin subunit beta 3)
- RACK1 (receptor for activated C kinase 1)
- HSP90B1 (heat shock protein 90 beta family member 1)
- NRIP1 (nuclear receptor interacting protein 1)
- GOLGA4 (golgin A4)
- HSP90AB1 (heat shock protein 90 alpha family class B member 1)
- GPRC5A (G protein-coupled receptor class C group 5 member A)
- NAV2 (neuron navigator 2)
- SMC4 (structural maintenance of chromosomes 4)
- DSPP (dentin sialophosphoprotein)
- KRT17 (keratin 17)
- RPL23 (ribosomal protein L23)
- GOLGB1 (golgin B1)
- EEF2 (eukaryotic translation elongation factor 2)
- CALR (calreticulin)
- P4HA1 (prolyl 4-hydroxylase subunit alpha 1)
- AKAP9 (A-kinase anchoring protein 9)
- B2M (beta-2-microglobulin)
- PABPC1 (poly(A) binding protein cytoplasmic 1)
- TAF1D (TATA-box binding protein associated factor, RNA polymerase I subunit D)
- BIRC3 (baculoviral IAP repeat containing 3)
- TRPM7 (transient receptor potential cation channel subfamily M member 7)
- RB1CC1 (RB1 inducible coiled-coil 1)
- MKI67 (marker of proliferation Ki-67)
- CENPF (centromere protein F)
- TMSB4X (thymosin beta 4 X-linked)
- RPL26 (ribosomal protein L26)
- IRS2 (insulin receptor substrate 2)
- OGA (O-GlcNAcase)
- AKT3 (AKT serine/threonine kinase 3)
- ARRDC3 (arrestin domain containing 3)
- KTN1 (kinectin 1)
- EZR (ezrin)
- NACA (nascent polypeptide associated complex subunit alpha)
- ESYT2 (extended synaptotagmin 2)
- TMF1 (TATA element modulatory factor 1)
- TPR (translocated promoter region, nuclear basket protein)
- MBNL2 (muscleblind like splicing regulator 2)
- OPTN (optineurin)
- HNRNPA1 (heterogeneous nuclear ribonucleoprotein A1)
- TNFAIP2 (TNF alpha induced protein 2)
- LAMC2 (laminin subunit gamma 2)
- RPS8 (ribosomal protein S8)
- NDRG1 (N-myc downstream regulated 1)
- RBM25 (RNA binding motif protein 25)
- FGD4 (FYVE, RhoGEF and PH domain containing 4)
- GSN (gelsolin)
- ARHGEF28 (Rho guanine nucleotide exchange factor 28)
- CEP350 (centrosomal protein 350)
- TNIP1 (TNFAIP3 interacting protein 1)
- RPL37 (ribosomal protein L37)
- KMT2C (lysine methyltransferase 2C)
- MYO6 (myosin VI)
- EIF1 (eukaryotic translation initiation factor 1)
- EMP1 (epithelial membrane protein 1)
- ATP1B1 (ATPase Na+/K+ transporting subunit beta 1)
- SMAD3 (SMAD family member 3)
- PCLO (piccolo presynaptic cytomatrix protein)
- MTAP (methylthioadenosine phosphorylase)
- LOC112694756 (uncharaterized LOC112694756)
- GIGYF2 (GRB10 interacting GYF protein 2)
- HNRNPA2B1 (heterogeneous nuclear ribonucleoprotein A2/B1)
- RPL30 (ribosomal protein L30)
- SET (SET nuclear proto-oncogene)
- PRRC2C (proline rich coiled-coil 2C)
- EIF3A (eukaryotic translation initiation factor 3 subunit A)
- RPS4X (ribosomal protein S4 X-linked)
- PHC3 (polyhomeotic homolog 3)
- DDIT4 (DNA damage inducible transcript 4)
- RPL34 (ribosomal protein L34)
- PDE8A (phosphodiesterase 8A)
- NPM1 (nucleophosmin 1)
- RPL35A (ribosomal protein L35a)
- SDC4 (syndecan 4)
- HLA-B (major histocompatibility complex, class I, B)
- AFDN (afadin, adherens junction formation factor)
- RPL13A (ribosomal protein L13a)
- ROCK1 (Rho associated coiled-coil containing protein kinase 1)
- RPL17-C18orf32 (RPL17-C18orf32 readthrough)
- RUNX1 (RUNX family transcription factor 1)
- PPP1R12A (protein phosphatase 1 regulatory subunit 12A)
- HMGB2 (high mobility group box 2)
- PPP1R15A (protein phosphatase 1 regulatory subunit 15A)
- ITSN2 (intersectin 2)
- HLA-A (major histocompatibility complex, class I, A)
- SAMD4A (sterile alpha motif domain containing 4A)
- YBX1 (Y-box binding protein 1)
- FRMD6 (FERM domain containing 6)
- MINDY2 (MINDY lysine 48 deubiquitinase 2)
- KPNB1 (karyopherin subunit beta 1)
- PJA2 (praja ring finger ubiquitin ligase 2)
- RIOK3 (RIO kinase 3)
- RNF19A (ring finger protein 19A, RBR E3 ubiquitin protein ligase)
- SKAP2 (src kinase associated phosphoprotein 2)
- FOXO3 (forkhead box O3)
- DIAPH3 (diaphanous related formin 3)
- AFF4 (ALF transcription elongation factor 4)
- TMBIM6 (transmembrane BAX inhibitor motif containing 6)
- RPL11 (ribosomal protein L11)
- PCM1 (pericentriolar material 1)

Decreased expression (100):
GAPDH MUC4 FN1 LMO7 ZSWIM6 F3 MUC16 SVIL TBL1XR1 LAMA4 ASPH EPS8 ITGA2 IGFBP3 MX2 RASAL2 PLEKHA5 ZBTB20 FTL LY6E RNF213 INTS6 PARD3 HERC4 PICALM
SH3KBP1 FUT8 TMSB10 YWHAZ PLSCR1 MYO1E POTEF GATAD2A INPP4B OSMR RCOR1 SLC38A2 OXSR1 MX1 DCBLD2 EFNA5 ITGA3 AGAP1 ZFAND3 AHNAK IFI27 ANXA2 PARP14 IFI44L SIPA1L1
HMGA2 SLC12A2 NHS EPSTI1 DLC1 EXT1 PGK1 TM4SF1 ARHGEF3 CASK ZC3HAV1 PTK2 SIK3 IFITM1 RIGI ATF7IP ETV6 STAT1 ENO1 IFI6 SPTBN1 WWC1 RPS6 ACTG1 IFIT3
RAD51B SMOC1 RSAD2 TSC22D1 SOX4 RIMKLB TCF12 ACTN4 HMGA1 ZFP36L1 GNB1 RAB11FIP1 SULF2 EIF4G2 MAP3K13 WAC PTPRE EIF2AK2 TNFRSF21 TMEM123 ZNF207 CD55 ZDHHC14 PKM DHX15

Set: Levobupivacaine (hydrochloride)_Panc 03.27
Levobupivacaine (hydrochloride) perturbation in Panc 03.27 cell line (Tahoe Therapeutics)
